Gene list: Cicloprofen
Species: Homo sapiens
Database: Enrichr library LINCS L1000 Chem Pert Consensus Sigs
Set type: genes differentially expressed after treatment with a drug or compound
Resource: https://maayanlab.cloud/sigcom-lincs/#/Download

Up-regulated or higher (243):
PLTP, ZMYND8, SGCB, PCNA, FAM3C, CCDC86, LTB, MS4A1, KIAA0753, HNRNPR, TPP1, SETBP1, NPAS2, CHST15, BANK1, CTSG, SLC16A1, SUN1, CSE1L, ALDH1A2, CXCL13, BCL11A, STEAP1, NNMT, SLC24A3,
CACNA1D, DEFA5, DNAJC12, CADPS2, MSH6, TRIM28, RHOH, FAIM, PRKCB, BLNK, TENT5C, COL6A3, GSN, HCLS1, CARM1, COLEC12, CHD4, MAF, CSGALNACT1, FTSJ3, NFS1, FKBP4, CD44, PTPRD, PHKA2,
NOVA1, SLC5A6, MMP9, GNA11, TES, PDIA6, SERPINF1, PNISR, PRKAR2B, PNMA8A, CD58, HOXC6, GPNMB, AMIGO2, CCR1, TESC, PTBP2, COL15A1, WEE1, RND3, HLA-DQA1, SPR, DMXL2, APOD, PSMD10,
ARNT2, SCUBE2, LAP3, TRIB3, SERPINA1, GPRASP1, VCAM1, GOLM1, XPNPEP1, SHC1, SAMSN1, MICALL1, MIOS, NIT2, SLC39A14, LMO2, AMDHD2, CD40, CTSC, TNFAIP8, ENPP2, FKBP11, MRTFB, IL13RA1, CSF2RB,
NBEA, NOP53, TMEM158, GREB1, CAPN6, SRC, FUCA1, MAOB, SFRP1, HLA-DRB1, PLA2G7, COIL, FUT8, THOC2, NASP, PAX5, TRAP1, PDE8A, CTSH, EPHA4, PSMC2, IGFBP4, INPP5F, MBOAT7, GALNT11,
ANPEP, TBX3, TYMS, EDEM1, GLG1, ACOT7, CDK5RAP3, VDAC1, ESF1, CXCL9, ELP1, PCDH9, RSRP1, GRB7, DENND2D, P4HTM, GABBR1, HPRT1, SELENOW, CD209, EVL, LRIG1, FIS1, ADGRA3, MITF,
FABP5, COQ8A, XCL1, HAL, CYBB, ANO1, PMEL, SPOCK1, GSAP, TNC, RAD51C, EGR1, GOLGA8A, CXCL5, DLK1, NES, CCL19, SERPINB4, PTPRN2, LGALS4, PROM1, IARS2, CORO1A, SLC12A2, JAM3,
TAF1D, CD79A, ABCA5, MCUB, PRPS2, PSMD3, ECPAS, APOBEC3G, ITGAE, DCHS1, KRT81, TLE4, CYFIP2, CD81, FKBP9, SLC37A4, FGFR2, LY6E, LSM5, MME, LUC7L3, LCK, TCFL5, CTSA, EGR3,
C2CD5, NUDCD3, RRP8, TF, MACF1, MYH11, TSPAN13, MAOA, IFI16, MSN, SOBP, DCLK1, SDC3, LEF1, PCLO, MNAT1, RUNX3, EGR2, NOP56, RARRES1, P2RX5, PIGT, PLEKHA5, SLC6A8, SLC7A1,
IRF8, ACTG2, RAB38, A2M, PRSS3, ALG13, HLA-DMB, NBL1, ENTPD1, PTGER3, SORBS1, POU2AF1, BACE2, IMPDH2, CBR3, MICALL2, FXYD2, PDGFA

Down-regulated or lower (247):
ABCA8, ABCG2, ABHD4, ABLIM1, ACAT2, ACKR3, ADAMTS1, ADGRL2, ADH1B, ADM, AGR2, AK1, ALPK3, AMOTL2, ANGPT1, AP1M2, AQP1, AQP3, AREG, ARHGAP29, ASS1, ATF3, BAALC, BAMBI, BAX,
BDNF, BEX3, BPHL, C2CD2, C4BPB, CA4, CADM1, CASP2, CASP7, CAVIN2, CCDC92, CCL20, CCN1, CCNB1, CD34, CD55, CDC42, CDH1, CDH3, CERS2, CFB, CGA, CGRRF1, CHAC1, CHIC2,
CHRDL1, CLEC3B, CLIC3, CNOT8, COL11A1, COMT, COQ10B, CRBN, CRIP1, CRIP2, CRYAB, CSGALNACT2, CSRP2, CST6, CTSD, CXCL14, CXCL2, CXCL3, CXCL8, DACT1, DCN, DKK1, DMD, DNAJA3, DPP4,
DSP, DUSP1, DUSP3, DYNLT1, ECT2, EEF1A2, EFEMP1, EHF, EIF4EBP1, ELN, EMP2, ENDOG, EPB41L4B, EPCAM, EPHA3, EPHX1, ERLIN2, EXPH5, F3, FABP4, FADS2, FAM107A, FLG, FLRT3, FOLR1,
FOS, FOXD1, FST, FZD2, G6PD, GADD45A, GALNT6, GATA2, GNG11, GPC3, GPER1, GPM6A, GPSM2, GPX3, GSTM3, GULP1, HACD1, HAS2, HBB, HEG1, HOPX, HSPB8, ID2, ID3, ID4,
IFNGR1, ITGA6, JUNB, KAZN, KCTD12, KIF23, KLF2, KLF4, KLK11, KRAS, KRCC1, KRT18, KRT19, KRT7, KRT8, LCN2, LEPR, LEPROTL1, LIMCH1, LMCD1, LPIN1, LPL, LTBP1, LTBP2, LTF,
LYPD1, MAP7, MATN2, MBNL2, MELK, MFAP3L, MFAP5, MMP1, MN1, MRS2, MSLN, MSMO1, MUC4, MYL12A, NDFIP1, NDNF, NEK7, NPEPL1, NPR3, NR1H2, NR3C1, NREP, NRN1, NSDHL, NUPR1,
NVL, ODAM, PBK, PDLIM1, PEG10, PHACTR2, PHKA1, PHLDA2, PIPOX, PKP2, PLA2G2A, PLPP3, PLS3, PPIC, PRSS8, PSMD4, PTX3, PYCARD, QPRT, RAB11FIP1, RAB21, RAB4A, RC3H2, RCAN2, RCHY1,
REC8, RFTN1, RHOB, RIPK2, S100A6, S100A8, SC5D, SCGB2A1, SGCE, SH3BP4, SIX2, SLC14A1, SLC30A1, SLC34A2, SMARCD3, SNX7, SORL1, SPARC, SPINK2, SPTSSA, ST3GAL5, STK38, SYNC, SYT11, TACSTD2,
TAGLN, TCEAL9, TCTA, TFPI, TIAM1, TIMP3, TIPARP, TMBIM1, TMEM100, TMT1A, TNFRSF10B, TNNC1, TPD52L1, TRAPPC3, UGP2, UST, WFDC1, WFDC2, YPEL5, YTHDF1, ZIC1, ZNF185
